Gene set: cloperastine-2549
Species: Homo sapiens
Database: Harmonizome dataset CMAP Signatures of Differentially Expressed Genes for Small Molecules
Set type: small molecule perturbation
Association: gene-small molecule associations by differential expression of gene following small molecule perturbation
Measurement: gene expression by microarray

Increased expression (100):
GNAT1, PDE12, FCAR, TLN2, UPK3B, GPC1, TP53I3, SGCD, CASP10, DCAF13, ZNF177, SNAPC2, EGFL7, SPAG11B, SLC35F6, CXCR6, GLYR1, SPRR2B, GSPT1, INKA2, ATP10B, BTG2, FNDC11, GYG2, SNW1,
ZNF280B, MMP13, PAPSS2, COL10A1, ZBTB20, MYL10, ENPP2, MTRF1L, TMEM63A, RBM34, NRCAM, GABBR2, LINC01587, OPRPN, PSMD5, SMAD5, A4GALT, REST, PPP1R2C, KHSRP, TBC1D30, TRO, CDKN1C, TRBC1, CREBZF,
MEFV, LAD1, GABRA2, GULP1, ABCB11, MAPK8, MYH14, PRB1, CDC14B, RIF1, SERHL2, RTN2, SPTB, NFKBIL1, AHCYL2, ADAM17, DNAJB12, HLA-DPA1, KNG1, ROBO3, ANK3, TMCC2, POLDIP3, PKD2L2, ZFHX3,
ARHGAP1, HES1, TBCD, ZNF750, CYP2D6, SCARB2, FGFR1, CLIP4, GRHL2, NOP14-AS1, DRC11, EMILIN2, GSTA3, IFT70A, VPS33A, MAP2K5, LOC100287387, DYNC2H1, CD6, PMP2, CCN1, BCL3, YY2, SPSB1, ICAM1

Decreased expression (98):
- TBXAS1 (thromboxane A synthase 1)
- MBTPS2 (membrane bound transcription factor peptidase, site 2)
- CYSLTR1 (cysteinyl leukotriene receptor 1)
- PKIG (cAMP-dependent protein kinase inhibitor gamma)
- TERT (telomerase reverse transcriptase)
- IPPK (inositol-pentakisphosphate 2-kinase)
- DSE (dermatan sulfate epimerase)
- USP5 (ubiquitin specific peptidase 5)
- ZNF665 (zinc finger protein 665)
- CPSF7 (cleavage and polyadenylation specific factor 7)
- ZNF696 (zinc finger protein 696)
- EEF1AKMT3 (EEF1A lysine methyltransferase 3)
- NOL12 (nucleolar protein 12)
- CENPT (centromere protein T)
- ALKBH4 (alkB homolog 4, lysine demethylase)
- ANXA3 (annexin A3)
- TNNT1 (troponin T1, slow skeletal type)
- RAB13 (RAB13, member RAS oncogene family)
- ZSCAN31 (zinc finger and SCAN domain containing 31)
- TMEM158 (transmembrane protein 158)
- NPFFR1 (neuropeptide FF receptor 1)
- UPK3A (uroplakin 3A)
- RPL23AP7 (ribosomal protein L23a pseudogene 7)
- ZNF76 (zinc finger protein 76)
- ANKRD36 (ankyrin repeat domain 36)
- DBR1 (debranching RNA lariats 1)
- NCS1 (neuronal calcium sensor 1)
- RFXAP (regulatory factor X associated protein)
- ATP8B1 (ATPase phospholipid transporting 8B1)
- PDGFD (platelet derived growth factor D)
- ARMC6 (armadillo repeat containing 6)
- NAA16 (N-alpha-acetyltransferase 16, NatA auxiliary subunit)
- SKI (SKI proto-oncogene)
- CDR2L (cerebellar degeneration related protein 2 like)
- TRAPPC14 (trafficking protein particle complex subunit 14)
- TIMM17B (translocase of inner mitochondrial membrane 17B)
- ACTR8 (actin related protein 8)
- IL12RB1 (interleukin 12 receptor subunit beta 1)
- NT5DC3 (5'-nucleotidase domain containing 3)
- CCNL2 (cyclin L2)
- CD69 (CD69 molecule)
- IGKV3-20 (immunoglobulin kappa variable 3-20)
- TRPV6 (transient receptor potential cation channel subfamily V member 6)
- ZDHHC14 (zDHHC palmitoyltransferase 14)
- GABRA4 (gamma-aminobutyric acid type A receptor subunit alpha4)
- FJX1 (four-jointed box kinase 1)
- SUZ12P1 (SUZ12 pseudogene 1)
- SERPINI2 (serpin family I member 2)
- TELO2 (telomere maintenance 2)
- FEM1C (fem-1 homolog C)
- ZNF506 (zinc finger protein 506)
- UBQLN4 (ubiquilin 4)
- NCKAP1L (NCK associated protein 1 like)
- TET3 (tet methylcytosine dioxygenase 3)
- AP5S1 (adaptor related protein complex 5 subunit sigma 1)
- POLM (DNA polymerase mu)
- MAGEF1 (MAGE family member F1)
- METRN (meteorin, glial cell differentiation regulator)
- FBXW12 (F-box and WD repeat domain containing 12)
- SERINC5 (serine incorporator 5)
- PPM1H (protein phosphatase, Mg2+/Mn2+ dependent 1H)
- H2AC14 (H2A clustered histone 14)
- STX1A (syntaxin 1A)
- NBEAL2 (neurobeachin like 2)
- ACYP1 (acylphosphatase 1)
- LRP5 (LDL receptor related protein 5)
- MTHFSD (methenyltetrahydrofolate synthetase domain containing)
- PEX26 (peroxisomal biogenesis factor 26)
- PLTP (phospholipid transfer protein)
- H1-6 (H1.6 linker histone, cluster member)
- NPIPB3 (nuclear pore complex interacting protein family member B3)
- CGREF1 (cell growth regulator with EF-hand domain 1)
- BMP15 (bone morphogenetic protein 15)
- PRKRIP1 (PRKR interacting protein 1)
- HIVEP3 (HIVEP zinc finger 3)
- CRISPLD2 (cysteine rich secretory protein LCCL domain containing 2)
- PIEZO1 (piezo type mechanosensitive ion channel component 1 (Er blood group))
- ZNF510 (zinc finger protein 510)
- KCNMB3 (potassium calcium-activated channel subfamily M regulatory beta subunit 3)
- MRNIP (MRN complex interacting protein)
- PIGL (phosphatidylinositol glycan anchor biosynthesis class L)
- CHRNA5 (cholinergic receptor nicotinic alpha 5 subunit)
- ANKFY1 (ankyrin repeat and FYVE domain containing 1)
- CYP27B1 (cytochrome P450 family 27 subfamily B member 1)
- CHMP6 (charged multivesicular body protein 6)
- POTEKP (POTE ankyrin domain family member K, pseudogene)
- TRMU (tRNA mitochondrial 2-thiouridylase)
- ELOA2 (elongin A2)
- SH2D3C (SH2 domain containing 3C)
- ME3 (malic enzyme 3)
- EXD3 (exonuclease 3'-5' domain containing 3)
- SIDT1 (SID1 transmembrane family member 1)
- FAM204A (family with sequence similarity 204 member A)
- ZBTB25 (zinc finger and BTB domain containing 25)
- CDK20 (cyclin dependent kinase 20)
- SOX12 (SRY-box transcription factor 12)
- CRYBB2P1 (crystallin beta B2 pseudogene 1)
- CAPN15 (calpain 15)
